CPC018 HEPG2 6H-ha-1004-10.0
Homo sapiens, Enrichr library LINCS L1000 Chem Pert

Set type: genes differentially expressed after treatment with a drug or compound
Resource: https://clue.io/

Up-regulated or higher (47):
CHML, AAK1, HHLA1, KERA, ASMT, OGT, ADRA1A, NFIB, BBS4, CCHCR1, FPGS, BSPRY, NR0B1, PNMA2, C2CD2L, SIGLEC8, AHNAK, PPP1R26, DYNC1LI2, ALOX5AP, RBMX, NR0B2, TANK, ICAM1, SPICE1,
DPP4, TMEM161A, NREP, RASA1, APOC1, ABCA5, ITCH, HOXA11, LHCGR, ZNF451, IL16, DNAI2, KCND3, CREB3L1, AHCYL2, ATG9A, CAPZA2, CXCL2, KBTBD2, LPCAT4, HSPG2, ATP2B2

Down-regulated or lower (35):
ACOX3 ADM APOOL ARF1 ARID5B ASF1B ATXN2L BMP4 CAMSAP2 CASP3 CD40 CDC45 CEP135 CHRNG COG7 CYP2W1 DHX29 DR1 EHD3 EPB41L1 FER G6PC2 GAS1 GDPD5 GRM4
HNRNPA3 HSPA1A IL1B ITIH4 KAZN MTCL1 OLFML2B RAB3GAP2 RPS6KA1 TRIB1
